Gene list: Weeks Krasg12V Tamoxifen Chase GSE115186 1
Species: Mus musculus
Database: Enrichr library RNAseq Automatic GEO Signatures Mouse
Study: GSE115186
Set type: genes differentially expressed between conditions of a GEO RNA-seq study

Up-regulated or higher (250):
Abca17, Abhd2, AC139131.1, Acin1, Adamtsl1, Aff1, Agpat1, AK010878, Alpk2, Areg, Arfgef3, Arg2, Arhgap17, Arhgap31, Arl4c, Atf1, Atf7ip, Atl3, Atp8b1, Atxn1, Baz1b, Bcl2a1b, Bean1, Bglap3, Birc6,
Bmp2, Bsdc1, C1ql2, Cables1, Cacna1s, Ccdc50-ps, Cdk19, Ceacam1, Celsr1, Cflar, Cftr, Chmp4c, Chsy1, Ciart, Cideb, Cilk1, Clcn5, Cldn23, Cnot6l, Csf2, Ctnnd1, Ctsq, Cybrd1, Cyp2r1, Daam1,
Dcun1d3, Ddx21, Dmxl1, Dnaja2, Dnajb14, Dnajc12, Dnajc9, Dqx1, Dusp16, Eif3a, Eif4b, Entpd1, Ep300, Ep400, Epc2, Etv3, F7, Fam110c, Fam111a, Fat1, Foxo3, Foxp1, Fzd5, Gdnf, Gm10080,
Gm10275, Gm10288, Gm10521, GM10721, Gm12191, Gm13423, Gm15280, Gm20657, Gm37240, Gm42715, Gm4332, Gm45062, Gm5616, Gm7334, Gm9385, Gm9794, Grk3, H2-Q4, Hivep1, Hivep2, Hk2, Hnrnpa3, Hnrnph1, Hnrnph3, Ifi30,
Igf2r, Ighv1-15, Ighv1-39, Ighv1-78, Igkv3-12, Igkv4-72, Igkv8-24, Ilrun, Inpp4b, Insr, Ipo7, Irx1, Jag1, Jarid2, Kcnj15, Kcnj2, Klf4, Klhl29, Kmt2d, Lama5, Lcn2, Lmo7, Lrp6, Lrrfip2, Lsm12,
Lsmem1, Ly6c2, Ly6i, Macc1, Map7, Mapkbp1, Marveld2, Mbd1, Mbnl3, Mia2, Mical2, Mier1, Mllt3, mt-Atp6, mt-Co2, mt-Cytb, mt-Nd1, mt-Nd2, mt-Nd3, mt-Nd4, mt-Nd4l, mt-Nd5, mt-Nd6, Mucl3, Myef2,
Myh9, Myo9a, Ndnf, Noxa1, Npc1, Npm1, Nus1, Pabpc1, Pan3, Pbld2, Pde6a, Pik3c2b, Pip5k1a, Pla2g1b, Plagl2, Plxna4, Pmvk, Ppp1r9a, Prmt8, Prrc2c, Ptpn12, Ptprj, Rab15, Ralgapa2, Ralgapb,
Rap1a, Rap2c, Rassf2, Rbm45, Rec8, Ric1, Rmnd5a, Rnf144a, Rnf149, Rnf20, Rnf213, Rpl10, Rpl23a-ps3, Rpl36a-ps2, Rps12-ps3, Rps23-ps1, Rps27a-ps2, Rps27rt, Rsf1, Rybp, Scyl2, Sfpq, Sh3rf1, Shank2, Sirt1,
Slain1, Slc13a3, Slc16a6, Slc22a15, Slc24a4, Slc26a4, Slc6a1, Smg1, Sms, Sorcs2, Spry2, Sptlc1, Sypl1, Tab2, Tacstd2, Taok1, Tars3, Tbc1d22b, Tbc1d8, Tent4b, Tent5a, Tigd2, Tmod1, Tmtc2, Tnfsf9,
Top1, Tox2, Tpcn2, Tpt1-ps3, Trrap, Ttll7, Ttn, Txn1, Ube2f, Ube2k, Usf3, Usp12, Usp34, Vav3, Vnn1, Vnn3, Wdfy1, Wee1, Xiap, Xk, Yap1, Zc3hav1, Zfp125, Zfp326, Zfp618

Down-regulated or lower (249):
3110070M22Rik, A930004D18Rik, Abhd4, Acot6, Adam15, Adcyap1r1, Adh1, Adhfe1, Ank, Aqp11, Arap1, Arl2bp, Arsa, Asap3, B4galt4, Bbs12, Bckdhb, Bhlhe22, Brinp1, C1qtnf12, C1qtnf3, C1s1, C2, C4b, Cav1,
Cavin1, Cavin3, Ccn1, Ccn2, Cd22, Cd59a, Cd81, Cd82, Cdc23, Cdc42ep1, Cdkn1c, Cers4, Cfh, Chrd, Chst12, Clcc1, Cmtr1, Cnn3, Cnr1, Col1a1, Col1a2, Col3a1, Colec12, Copz2, Cpq,
Cpt1c, Cryab, Cryz, Cys1, Dab2, Dclk3, Dglucy, Dhx35, Dkk3, Dpep1, Dph1, Ecm1, Ednrb, Efna5, Efr3b, Eid2, Eln, Emilin1, Nbl1, Ephx1, Ergic1, Eri3, Esyt1, Evc2, Exo5,
Ezh1, Fam180a, Fam3a, Fbln5, Fbln7, Fbxo17, Fcmr, Fez2, Fgfr3, Fhl1, Fmo2, Foxs1, Fto, Fzd2, Gab3, Gabra3, Gabrd, Gas1, Gfpt2, Gfra4, Gipc1, Gm14150, Gm14410, Gm14418, Gm20472,
Gm26920, Gm27029, Gm4735, Gm4989, Gng10, Gng7, Gpc3, Gprasp2, Greb1, Gsn, Hacl1, Heph, Hrct1, Hsd11b1, Id1, Id4, Igdcc4, Igfbp6, Ighd, Igkv3-7, Ilk, Inmt, Irs3, Itgb5, Kcnq4,
Kctd5, Lgi4, Lipe, Loxl1, Loxl2, Sap25, Lrch4, Lrpap1, Lrrc75b, Ltbp4, Map1s, Med24, Mettl22, Mfap2, Mfhas1, Mims2, Mpzl1, Mrpl27, Mrps18a, Mrps27, Ncoa4, Nkain4, Nkx6-2, Nos2, Nosip, Nptxr,
Nrtn, Ntmt1, Nyap1, Obsl1, Id3, P3h4, Pakap, Pcolce, Pde4a, Pdgfra, Pfkp, Phlda3, Pik3ip1, Pnp2, Podn, Rbp4, Praf2, Pkd2, Pros1, Prrx2, Prss23, Ptch2, Ptpra, Pmp22, Rarres2,
Rbfa, Rbp1, Rcn3, Rgl1, Rgma, Rhbdl1, Rnd2, S100a16, Sardh, Scamp5, Scin, Sdc2, Sec31a, Sema3a, Sema6c, Septin4, Serpina3h, Serpina3i, Serping1, Serpinh1, Sipa1, Ski, Slc27a6, Slc2a10, Slc35f6,
Slc43a3, Smarcd3, Snap47, Snrpn, Snx9, Sod3, Sparcl1, Spin4, Spon2, Add1, Stoml1, Sulf1, Tbx2, Tcaf2, Tcf19, Tcf21, Tfap4, Tgfb2, Thbd, Timp3, Tlcd2, Tm2d2, Tmed1, Tmem109, Tmem150c,
Tmem222, Tmem53, Tpgs1, Tpm2, Tril, Trim32, Trim35, Tubb6, Twist2, Upk1b, Vps37d, Wnt9a, Xlr3b, Xlr4c, Xpnpep2, Zc3hc1, Zcchc14, Zfp28, Zfp382, Zfp423, Zfp688, Zfp965, Zfp973
